estrogen GSE48927 mcf7:193
Homo sapiens, Enrichr library MCF7 Perturbations from GEO

Study: GSE48927
Set type: genes differentially expressed in MCF7 cells after a perturbation
Resource: http://www.ncbi.nlm.nih.gov/geo/

Up-regulated or higher (341):
PISD, SLC16A3, RCL1, ZNF354A, MICB, AMD1, RAB31, SLC25A19, NRIP1, SEC14L2, BRICD5, HS3ST3A1, PUM3, AEN, SAC3D1, SIAH2, NIP7, PHLDA1, TIMM8A, TIPIN, BOD1, CDT1, SLC7A1, FOXN2, ST8SIA6,
CHSY1, IER3, MOCOS, WFS1, FOS, QTRT2, SLC29A1, RHPN2, PRAG1, EEIG1, DDX24, SLC20A1, PITX1, KRT15, SLC7A6, TSKU, RARA, TPBG, LOC284023, DEPTOR, MED13L, TRIM47, ADCY9, CTPS1, HEATR1,
NOP2, GREB1, GRWD1, PLOD2, MTHFD2, PUS7, CEMIP2, ALAD, SRSF7, EPS15L1, NXNL2, SELENOI, RRS1, NRBP2, IRS2, SINHCAF, LSM11, SLC35F6, RAPGEFL1, DDX10, MARS2, RPF2, NRN1, SLC25A42, MRTO4,
TWNK, ITPK1, EXOSC5, POC1B, RABEPK, CALCR, PNO1, DDAH1, AGPAT5, FGFRL1, EGLN2, ARHGEF18, TPD52L1, GRPEL1, PLD6, CYP4F8, POLR1G, TMEM120B, CCND1, GDF15, DKC1, ZMIZ1, LTV1, PKIB, ZNRF3,
AP1S2, MIR1234, MYOF, PLEKHA6, IRX2, ANKRD46, WWC1, MYEOV, CAV1, LOXL3, CSPP1, HBZ, GALNT4, JARID2, COLEC12, MRPS25, FOSL2, NFKBIE, MYB, NABP1, RAB30, GSC, NOLC1, FJX1, SLC22A5,
TIPARP, NAT9, MREG, ZNHIT6, PPRC1, PDCD2L, FCMR, BYSL, COQ8A, CLDN23, LGALS4, ERRFI1, KCNK6, SVIL, FKBP4, SS18L1, BRIX1, MACF1, CXCL12, DDX21, CNGA1, ASB13, POLR3K, SLC35D4, ZCCHC4,
GEMIN4, CHAC1, MPPED2, DDX55, CXXC5, JADE2, SHB, FOXC1, IL17RB, SLC38A2, SNORA67, PEX11A, SNHG1, SLC2A1, SLC25A28, DOK7, MIR641, SEMA3G, XBP1, SCNN1A, ZNF529, TTF2, NCOR2, ABCE1, GEMIN6,
LYAR, CIART, MYC, IGFBP4, ZMYND19, PLEKHH1, TGIF2, NXT1, RRP12, RIOX1, WDR12, RET, NIFK, MAT2A, PCOLCE2, FGD3, CALCRL, HSPB8, ADM, SGK3, ATRIP, SLC35F2, CA12, CHCHD4, CCN1,
SURF6, RASGRP1, KLF10, LRIG1, COLGALT1, ANKS3, VPS9D1-AS1, CASP7, MTFP1, SCARNA9L, SCGB3A1, MACIR, SNORA70, MXD1, CARD10, PDGFB, ZPR1, CISH, PCNT, PUS1, PRMT2IP, NOC3L, COA7, FLNB, ABAT,
FAM216A, QSOX2, FAM86HP, MAK16, MAP6D1, BOP1, SLC2A8, CCDC88C, TIGD5, BLCAP, FEM1A, ZNF239, SCN10A, CDC42EP1, ZNF26, PNP, NOP16, SYT12, POP1, UBE2T, PDXP, FUT7, KLHL21, SNORD31, RNF144A,
TRMT61A, THOC5, CEBPB, SHROOM3, KCNAB3, PPAT, TRIM8, NHERF1, KCNF1, CYP4F22, ADAMTS9, TTTY17B, EPOP, TFRC, MIR25, ORAI1, PGR, SYT3, SBNO2, BANP, WHRN, SFXN2, PRMT5, PPAN, RERG,
POLR1C, NDUFAF4, BAG3, HEXA-AS1, RLN2, SNHG15, ZNF696, AP1B1, UCK2, P2RY2, NAV2, MESP1, NFXL1, CRKL, GPATCH4, ADAMTSL5, NR2C2AP, XPO5, STC2, TXLNG, SNAPC4, CDCA4, A4GALT, CLMB, SNHG17,
SLC7A5, IPPK, NOAZFP, GEMIN5, TUBB8, SLC3A2, DCLRE1B, GFOD1, KCNK5, UGCG, ASCL2, B3GALNT1, MIR587, LAMA3, CCL3L3, POLR2D, GADD45B, CCDC86, TFAP4, GPR68, SLC25A24, CA2, WRAP53, GNA14, HEY2,
SNORA25, MIR449A, UTP4, ZSWIM6, SRSF1, PF4, ULK1, PFKFB3, E2F5, GINS3, ZNF17, EEIG2, KRT13, PVT1, RPIA, USP29

Down-regulated or lower (259):
HSD17B7, GOLGA4, MIR642A, MIDN, CEP170B, TGFB2, SNORD3D, TNFRSF11B, UBLCP1, PTGER4, HECW2, WSB2, EIF4E1B, SH3RF1, KHNYN, MARCKS, CBX6, SLC22A23, EIF2AK2, LRRFIP1, PSCA, ZNF738, IDI1, SWSAP1, CDC42EP4,
CAMK2N1, CCNG2, SH3BP4, HEY1, PERP, AOC4P, MEGF9, ADI1, ENC1, ABCA1, FAM217B, TRIP11, ATP2B1-AS1, MEGF6, ATP8B3, BBX, MAGT1, MCCC1, TP53INP1, CMTM8, CREB3L2, ITPK1-AS1, COBLL1, LRP12, RNF144B,
HEBP2, CYP1A1, ADAM29, PSMG3-AS1, OAT, ATP2C2, BRINP3, ALPP, BCAS2, INSRR, LOC100130452, DCAF16, RASEF, BTG1, ZNF85, PTGES3, CBLB, ARHGEF3, ITCH-IT1, ZNF860, ZNF217, GMNN, LYPD6B, PGCKA1, TUBD1,
ARID5B, TDRD1, KIAA0513, ZNF135, SLC71A3P, CRACDL, NUCB2, TNFRSF17, REL, ALDH1A3, PTPN21, SPATA22, MIR1976, FILIP1L, USP3, ZNF91, LRRC37BP1, NOTCH3, MSX2, FLRT3, FAM110B, DMRTA1, CITED2, IQGAP1, CREBRF,
PRKCH, ERGIC2, SHISA2, SUFU, OFD1, ANKMY2, LEO1, ITGA5, NECTIN3, KBTBD11, LRATD1, SALL4, ACVR1, EID2B, CMYA5, ST3GAL1, CRISPLD2, RAB9A, HACD4, KITLG, DNM1L, TRAFD1, GCNT1, TSPOAP1, DRAM1,
GLCE, KLF2, CHD6, MYO6, KLHL24, RPL23, SLC20A2, RPP38-DT, ZNF69, ERCC6L2, SRPX, MAGEB4, NCF1B, GRHL3, ARHGAP21, CEP295, IGIP, TMEM45B, CFAP418, SLC5A7, CYP51A1, S1PR3, B3GALT4, NFE2L2, BCAR3,
BLZF1, PPDPFL, SOX2, EPHA4, NECTIN4, LOC100128288, BAZ2B, MIR939, SNORA16B, DNAJC22, TMED10, PTMA, INTS8, EPB41L5, OR5V1, CKAP2, ROCK2, LOC729911, TC2N, S100A1, SYCP2, ZNF14, MIR564, TGFB3, CYP1A2,
TSPAN13, SIPA1L2, KIAA0087, TFPI, SACK1B, LXN, FLJ43681, ZFP36L1, ANXA2P1, COMMD8, BMS1P1, RFTN1, LYPD3, INAVA, NUAK1, FTH1P3, PPFIBP2, RPRM, FZD2, GOLGB1, LIMCH1, PPP3CA-DT, INTS2, MCMDC2, DAB2,
IL1R1, PINK1, LOC644936, ZBED2, TMTC2, USP49, ABCC5, EFHD1, TMEM131L, TLE1, E2F1, SEMA3C, TCF7L2, ARFGEF3, KCTD18, ZNF486, ZNF791, RASD1, CROT, SNTB2, DCAF4L2, VRK2, MIR193B, DBP, KCTD20,
ATOSA, ACKR3, CDK6, NACA4P, PTPN13, CASP6, ANKRD50, LMOD3, SMAD3, ZNF429, KLHL5, ST8SIA4, PALS1, DIP2B, VGLL4, GAREM1, CTSK, BAMBI, SLITRK6, SOCS2, NIPBL, MYCBP2, RBM47, PLEKHH2, FAM162A,
MIA3, MKLN1, OR51I2, VEGFC, HNRNPA1P33, HIVEP1, BMF, SNORA9, GCKR
